Gene list: L-Thyroxine (sodium salt pentahydrate)_CHP-212
Species: Homo sapiens
Database: Harmonizome dataset Tahoe Therapeutics Tahoe 100M Perturbation Atlas
Description: L-Thyroxine (sodium salt pentahydrate) perturbation in CHP-212 cell line (Tahoe Therapeutics)
Set type: drug perturbation
Association: gene-drug perturbation associations by differential expression of gene following drug perturbation
Measurement: gene expression by RNA-seq

Increased expression (100):
- LSAMP (limbic system associated membrane protein)
- NALF1 (NALCN channel auxiliary factor 1)
- AKAP12 (A-kinase anchoring protein 12)
- GBE1 (1,4-alpha-glucan branching enzyme 1)
- NRG1 (neuregulin 1)
- LINGO2 (leucine rich repeat and Ig domain containing 2)
- PTPRD (protein tyrosine phosphatase receptor type D)
- CDH10 (cadherin 10)
- KLHL13 (kelch like family member 13)
- EXT1 (exostosin glycosyltransferase 1)
- FMN1 (formin 1)
- CEMIP (cell migration inducing hyaluronidase 1)
- ST6GALNAC3 (ST6 N-acetylgalactosaminide alpha-2,6-sialyltransferase 3)
- REV3L (REV3 like, DNA directed polymerase zeta catalytic subunit)
- NREP (neuronal regeneration related protein)
- MEF2A (myocyte enhancer factor 2A)
- FNDC3B (fibronectin type III domain containing 3B)
- PLAT (plasminogen activator, tissue type)
- GPC5 (glypican 5)
- PCBP3 (poly(rC) binding protein 3)
- LGR5 (leucine rich repeat containing G protein-coupled receptor 5)
- SLC6A6 (solute carrier family 6 member 6)
- LRFN5 (leucine rich repeat and fibronectin type III domain containing 5)
- ZBTB20 (zinc finger and BTB domain containing 20)
- SMYD3 (SET and MYND domain containing 3)
- FLT1 (fms related receptor tyrosine kinase 1)
- TPST1 (tyrosylprotein sulfotransferase 1)
- NPAS2 (neuronal PAS domain protein 2)
- PTEN (phosphatase and tensin homolog)
- SLC2A3 (solute carrier family 2 member 3)
- PDE3A (phosphodiesterase 3A)
- CADM2 (cell adhesion molecule 2)
- SLIT2 (slit guidance ligand 2)
- COL18A1 (collagen type XVIII alpha 1 chain)
- PDE10A (phosphodiesterase 10A)
- TCF12 (transcription factor 12)
- PALM2AKAP2 (PALM2 and AKAP2 fusion)
- AFF3 (ALF transcription elongation factor 3)
- SLITRK6 (SLIT and NTRK like family member 6)
- MAPK10 (mitogen-activated protein kinase 10)
- PACS1 (phosphofurin acidic cluster sorting protein 1)
- SIK2 (salt inducible kinase 2)
- LUC7L3 (LUC7 like 3 pre-mRNA splicing factor)
- ASCC3 (activating signal cointegrator 1 complex subunit 3)
- COL4A2 (collagen type IV alpha 2 chain)
- SDK1 (sidekick cell adhesion molecule 1)
- PTPRG (protein tyrosine phosphatase receptor type G)
- FAM13A (family with sequence similarity 13 member A)
- BPTF (bromodomain PHD finger transcription factor)
- USP34 (ubiquitin specific peptidase 34)
- FRMD6 (FERM domain containing 6)
- ADGRB3 (adhesion G protein-coupled receptor B3)
- TET1 (tet methylcytosine dioxygenase 1)
- ADARB1 (adenosine deaminase RNA specific B1)
- CSNK1A1 (casein kinase 1 alpha 1)
- ELL2 (elongation factor for RNA polymerase II 2)
- ANTXR1 (ANTXR cell adhesion molecule 1)
- PRKCA (protein kinase C alpha)
- TRIO (trio Rho guanine nucleotide exchange factor)
- FAM107B (family with sequence similarity 107 member B)
- FNDC3A (fibronectin type III domain containing 3A)
- SYTL3 (synaptotagmin like 3)
- HIVEP2 (HIVEP zinc finger 2)
- USP9Y (ubiquitin specific peptidase 9 Y-linked)
- ARHGAP9 (Rho GTPase activating protein 9)
- RPTOR (regulatory associated protein of MTOR complex 1)
- MYCN (MYCN proto-oncogene, bHLH transcription factor)
- DNMBP (dynamin binding protein)
- GLCCI1 (glucocorticoid induced 1)
- CPNE8 (copine 8)
- AKAP9 (A-kinase anchoring protein 9)
- ARID5B (AT-rich interaction domain 5B)
- DNAH14 (dynein axonemal heavy chain 14)
- MAGI2 (membrane associated guanylate kinase, WW and PDZ domain containing 2)
- SLC25A37 (solute carrier family 25 member 37)
- FRMD4A (FERM domain containing 4A)
- HUWE1 (HECT, UBA and WWE domain containing E3 ubiquitin protein ligase 1)
- DTNA (dystrobrevin alpha)
- LIMCH1 (LIM and calponin homology domains 1)
- BCAS3 (BCAS3 microtubule associated cell migration factor)
- EPAS1 (endothelial PAS domain protein 1)
- SLCO4A1 (solute carrier organic anion transporter family member 4A1)
- PLEKHA5 (pleckstrin homology domain containing A5)
- DIAPH2 (diaphanous related formin 2)
- SHB (SH2 domain containing adaptor protein B)
- VPS13C (vacuolar protein sorting 13 homolog C)
- ITPRID2 (ITPR interacting domain containing 2)
- AVL9 (AVL9 cell migration associated)
- FAM219A (family with sequence similarity 219 member A)
- SETBP1 (SET binding protein 1)
- ZCCHC7 (zinc finger CCHC-type containing 7)
- ADAMTS1 (ADAM metallopeptidase with thrombospondin type 1 motif 1)
- GREM2 (gremlin 2, DAN family BMP antagonist)
- PDE8B (phosphodiesterase 8B)
- MAP3K1 (mitogen-activated protein kinase kinase kinase 1)
- SMC5 (structural maintenance of chromosomes 5)
- TCF7L2 (transcription factor 7 like 2)
- AOPEP (aminopeptidase O (putative))
- GSE1 (Gse1 coiled-coil protein)
- FMNL2 (formin like 2)

Decreased expression (100):
- DDX1 (DEAD-box helicase 1)
- GAPDH (glyceraldehyde-3-phosphate dehydrogenase)
- VIM (vimentin)
- PTMA (prothymosin alpha)
- HSPA5 (heat shock protein family A (Hsp70) member 5)
- RPLP1 (ribosomal protein lateral stalk subunit P1)
- RPL23 (ribosomal protein L23)
- TOP2A (DNA topoisomerase II alpha)
- RPL19 (ribosomal protein L19)
- HSP90AA1 (heat shock protein 90 alpha family class A member 1)
- RPS19 (ribosomal protein S19)
- TMSB10 (thymosin beta 10)
- NUCKS1 (nuclear casein kinase and cyclin dependent kinase substrate 1)
- RPL35A (ribosomal protein L35a)
- COL1A1 (collagen type I alpha 1 chain)
- ARID4B (AT-rich interaction domain 4B)
- RPS6 (ribosomal protein S6)
- MAP1B (microtubule associated protein 1B)
- ANXA2 (annexin A2)
- RPL34 (ribosomal protein L34)
- PPM1D (protein phosphatase, Mg2+/Mn2+ dependent 1D)
- B2M (beta-2-microglobulin)
- HSP90AB1 (heat shock protein 90 alpha family class B member 1)
- S100A6 (S100 calcium binding protein A6)
- FTL (ferritin light chain)
- PKM (pyruvate kinase M1/2)
- RBPJ (recombination signal binding protein for immunoglobulin kappa J region)
- MED13 (mediator complex subunit 13)
- WDR45B (WD repeat domain 45B)
- ACTG1 (actin gamma 1)
- KDM3A (lysine demethylase 3A)
- LPIN1 (lipin 1)
- PABPC1 (poly(A) binding protein cytoplasmic 1)
- USP3 (ubiquitin specific peptidase 3)
- IER3 (immediate early response 3)
- MMAB (metabolism of cobalamin associated B)
- SLC38A2 (solute carrier family 38 member 2)
- MDM2 (MDM2 proto-oncogene)
- RPL32 (ribosomal protein L32)
- EIF1 (eukaryotic translation initiation factor 1)
- RPS21 (ribosomal protein S21)
- COL3A1 (collagen type III alpha 1 chain)
- RPL36 (ribosomal protein L36)
- RPS24 (ribosomal protein S24)
- ZMYM2 (zinc finger MYM-type containing 2)
- LMNA (lamin A/C)
- TPI1 (triosephosphate isomerase 1)
- RAB1A (RAB1A, member RAS oncogene family)
- CSNK1G1 (casein kinase 1 gamma 1)
- S100A10 (S100 calcium binding protein A10)
- ASH1L (ASH1 like histone lysine methyltransferase)
- HILPDA (hypoxia inducible lipid droplet associated)
- RAD21 (RAD21 cohesin complex component)
- QKI (QKI, KH domain containing RNA binding)
- WAC (WW domain containing adaptor with coiled-coil)
- RNMT (RNA guanine-7 methyltransferase)
- RPL26 (ribosomal protein L26)
- NIPBL (NIPBL cohesin loading factor)
- ARL6IP1 (ARL6 interacting reticulophagy regulator 1)
- HMGA1 (high mobility group AT-hook 1)
- EGR1 (early growth response 1)
- UBC (ubiquitin C)
- UBE2E2 (ubiquitin conjugating enzyme E2 E2)
- CANX (calnexin)
- GNAS (GNAS complex locus)
- NAMPT (nicotinamide phosphoribosyltransferase)
- PDIA3 (protein disulfide isomerase family A member 3)
- TOP1 (DNA topoisomerase I)
- MARCKS (myristoylated alanine rich protein kinase C substrate)
- NPEPPS (aminopeptidase puromycin sensitive)
- RPLP2 (ribosomal protein lateral stalk subunit P2)
- RPL31 (ribosomal protein L31)
- PTGES3 (prostaglandin E synthase 3)
- LCORL (ligand dependent nuclear receptor corepressor like)
- LMAN1 (lectin, mannose binding 1)
- CCND1 (cyclin D1)
- BSG (basigin (Ok blood group))
- RPS11 (ribosomal protein S11)
- P4HA1 (prolyl 4-hydroxylase subunit alpha 1)
- MAP4 (microtubule associated protein 4)
- TLK2 (tousled like kinase 2)
- YWHAB (tyrosine 3-monooxygenase/tryptophan 5-monooxygenase activation protein beta)
- SPARC (secreted protein acidic and cysteine rich)
- YBX1 (Y-box binding protein 1)
- RPS29 (ribosomal protein S29)
- PAFAH1B1 (platelet activating factor acetylhydrolase 1b regulatory subunit 1)
- PRPF40A (pre-mRNA processing factor 40A)
- PITPNB (phosphatidylinositol transfer protein beta)
- RPL37A (ribosomal protein L37a)
- KDM2A (lysine demethylase 2A)
- KHDRBS1 (KH RNA binding domain containing, signal transduction associated 1)
- RTN4 (reticulon 4)
- EIF4A1 (eukaryotic translation initiation factor 4A1)
- RPS6KC1 (ribosomal protein S6 kinase C1)
- MKI67 (marker of proliferation Ki-67)
- TTC3 (tetratricopeptide repeat domain 3)
- CHD6 (chromodomain helicase DNA binding protein 6)
- IARS1 (isoleucyl-tRNA synthetase 1)
- FTH1 (ferritin heavy chain 1)
- PFN1 (profilin 1)
